Gene set: CPD003 PC3 6H-methazolamide-10.0
Species: Homo sapiens
Database: Enrichr library LINCS L1000 Chem Pert
Set type: genes differentially expressed after treatment with a drug or compound
Resource: https://clue.io/

Up-regulated or higher (34):
- ABCA5 (ATP binding cassette subfamily A member 5)
- ABCA6 (ATP binding cassette subfamily A member 6)
- AKR1C1 (aldo-keto reductase family 1 member C1)
- AMIGO2 (adhesion molecule with Ig like domain 2)
- ANXA11 (annexin A11)
- APOC4 (apolipoprotein C4)
- ARHGAP35 (Rho GTPase activating protein 35)
- ARL4C (ARF like GTPase 4C)
- ARPP19 (cAMP regulated phosphoprotein 19)
- ASGR2 (asialoglycoprotein receptor 2)
- ATXN7L1 (ataxin 7 like 1)
- BNIP3L (BCL2 interacting protein 3 like)
- CACNB2 (calcium voltage-gated channel auxiliary subunit beta 2)
- CALM1 (calmodulin 1)
- CCL5 (C-C motif chemokine ligand 5)
- CD7 (CD7 molecule)
- CENPS (centromere protein S)
- CEP97 (centrosomal protein 97)
- CIB2 (calcium and integrin binding family member 2)
- DHRS12 (dehydrogenase/reductase 12)
- EHMT1 (euchromatic histone lysine methyltransferase 1)
- EPHB2 (EPH receptor B2)
- ESR1 (estrogen receptor 1)
- GAPDH (glyceraldehyde-3-phosphate dehydrogenase)
- GBE1 (1,4-alpha-glucan branching enzyme 1)
- H2BC21 (H2B clustered histone 21)
- MBOAT7 (membrane bound acylglycerophosphatidylinositol O-acyltransferase MBOAT7)
- MYCBP (MYC binding protein)
- NOP14-AS1 (NOP14 antisense RNA 1)
- RAI14 (retinoic acid induced 14)
- SBSPON (somatomedin B and thrombospondin type 1 domain containing)
- SMARCA4 (SWI/SNF related BAF chromatin remodeling complex subunit ATPase 4)
- SMC3 (structural maintenance of chromosomes 3)
- WDR26 (WD repeat domain 26)

Down-regulated or lower (44):
ABCC8, AK2, AOX1, ATP6V0A1, BNIP3, BRD3OS, BTF3P11, CD163, CTRB2, DCSTAMP, DUSP6, EPS8, GOLT1B, H2BC8, IGHM, IL16, L1CAM, LAMC3, LAMP2, LGR4, LSM14A, MARS1, MBNL1, MTA1, MTHFD2,
NCAPD2, NPBWR2, NPHS1, NR0B1, NR0B2, NRIP3, NRXN2, NTRK2, PATJ, PIGF, PLEKHH3, PMP22, PRAMEF11, PRR16, PTGES, TAPBPL, TBC1D1, TM4SF1, ZNF10
